Gene list: Glimepiride
Species: Homo sapiens
Database: Enrichr library LINCS L1000 Chem Pert Consensus Sigs
Set type: genes differentially expressed after treatment with a drug or compound
Resource: https://maayanlab.cloud/sigcom-lincs/#/Download

Up-regulated or higher (248):
ACTN4, LUM, PITX1, CDC20, ANKRD46, CD53, ZEB2, CRISP3, RAD23B, MYD88, EIF4H, IL1RN, PGK1, BICC1, TUBB6, COMP, KRT6A, MAPKAPK2, FZD6, FMOD, GAPDH, GINS1, COL10A1, FGFBP1, SPRR3,
ANXA3, PDGFRB, IFRD2, HAS2, PDLIM2, MT1HL1, COL6A3, NUP62, CDCA4, SERPINB4, DUSP7, AGL, FSTL1, SET, NMU, TMSB15A, DACT1, PSTPIP2, NID2, CNN3, FXYD6, SFRP1, ATP13A3, DPYD, SIRT3,
COL15A1, KRT16, ACP5, PRKAR2B, CCN1, ZNF512B, GPER1, MT1E, ENAH, TIMP3, FXYD5, PDE8B, TACSTD2, KAZN, KRT5, PTPN13, DSE, CYCS, RUFY3, KRT19, COL5A1, BEX4, TM4SF1, CLEC11A, LHFPL6,
TGM2, CAV1, DEK, RHOD, PLXNC1, AUTS2, KRT7, SLIT2, MT2A, TNC, AURKB, PKM, HLA-DRB1, EPHA3, GBP1, SLC25A32, MSL1, APOBEC3B, PRR11, HLA-DQA1, PI3, ISL1, CRABP2, FXYD3, MCM4,
SPRR1A, PLAC8, CPE, AMOTL2, SPDL1, MYB, DUOX2, ATP8B1, PLK1, SRSF1, GAS1, SON, LYZ, MCM2, PPL, ANP32E, AKR1B1, COL6A1, CCNA2, IRF8, LSP1, PDZK1IP1, RIPOR2, DIO1, EXT1,
MXRA7, SNAI2, NRIP1, CAV2, SNRPB, HNRNPD, EPHX1, AZGP1, MYBL1, PTGES, TASOR2, SEMA3C, AK1, CA2, APOBEC3A, SMAD7, FGF9, F2R, MEIS2, SLC4A4, CCNB1, S100A2, CD82, MYH10, GLS,
ACOX2, SLC43A3, KRT23, PXDN, PTGDR, LYPD3, NOP16, KRT14, PLK2, CXCL8, CCDC51, ENC1, GPNMB, DSP, NETO2, PGAM1, LMNB2, RAB38, DNAJC9, SERPINB2, LIMCH1, PFN2, PLEKHJ1, DIPK1A, GABRP,
BSPRY, TPI1, PEG10, SOX11, CPB1, EREG, BGN, FUS, RAB25, FLNA, PIK3CD, HNRNPAB, IFITM3, TK1, PEG3, TBC1D4, IL32, LDB2, LOX, SPRR1B, RRS1, ID3, FAM3C, C7, CXCL12,
ZNF160, STC2, TSPAN4, HEG1, PDLIM7, CXCL1, FGG, U2AF1, THBS1, TMEM45A, DLD, PCNA, S100A8, DDX21, ADGRL2, PLS3, HDGFL3, SORBS2, OAT, RNPS1, ALB, PDGFRA, ZNF750, PUS7, CALR,
APBB2, CTSB, IKZF1, DOCK10, S100A7, SLC12A8, S100A9, DNAJA3, LY6E, CLCA2, NRP1, MARCKS, PLAT, KRT15, MMP9, RGS5, TPM4, TMEM123, RHOBTB3, CDC42EP3, ANP32A, KRT17, DKC1

Down-regulated or lower (244):
AKR1C3, NPAS3, ZMYND8, ARPC4, TFDP2, SC5D, SCRG1, TRIM9, ITGB4, HEPH, SPA17, PNKP, KLF9, F13A1, DEPP1, GNG7, OFD1, TM4SF4, OLA1, ZBTB18, UFD1, ECI2, CBLB, ICA1, SNAP29,
CUTA, MERTK, FEZ2, TRAPPC3, QPRT, METTL5, PRAME, RBM34, CCDC88A, RGS2, TBC1D8, NELFE, TPP1, ADD3, GFAP, SPINK4, ACOT7, DDIT3, SPATA2L, S100P, HSPA6, AQP4, CHN1, SLC12A7, CD99,
KDM5D, OAS1, PMP2, SLC12A2, IDE, SESN1, HSPA2, PPARG, MAOB, FA2H, CLCN4, TFF3, EZR, PQBP1, ASRGL1, NPTX2, FTH1, TIMP4, UCP2, SELENOP, DNM1L, TSC22D1, BRINP1, NEU1, PAN2,
LXN, WIF1, EAF2, APOC2, ZDHHC14, HSD17B4, RHOB, GPC3, WASHC3, DRC9, PLGRKT, PIR, FXR1, TUBB2A, PLA2G4C, TGFBI, IQCK, MBOAT7, TMT1A, PON2, RAB13, ABHD3, LMO3, TMEM131, AKR1C1,
MYCL, SH3BGR, CPM, RNF43, SLC6A1, PLEKHB1, GOLIM4, PRKCQ, GALNS, TACC2, LMBRD1, SLC26A2, NTS, IFI6, PUF60, PLCB1, TRIM8, HOXB7, SLC38A1, PLP1, WDR45, RTN1, RELB, SERPINB6, MS4A6A,
GALC, KLHL24, PLAAT3, DYRK3, MFAP3L, FCGBP, ADAM28, KIF1A, MCUR1, ISG20, TUBB2B, AQP3, ACSL5, DDIT4, S100B, SLC2A5, MAP1LC3B, ATP1A2, VWA5A, TSPAN8, MAOA, NOSIP, CDK5RAP3, IRF9, AIF1,
FAR2, TP53I3, PDK4, FABP7, DAXX, HSDL2, GPRC5B, IFIT1, SYT1, CD86, ANXA4, UQCRQ, HMGCS1, NPC2, YPEL5, GAP43, PTP4A1, HOXD1, INPP4A, KLF6, ACOT13, FKBP5, ABCC3, APOD, ATP1B2,
ENTPD1, TESC, ADGRG2, TRAPPC2L, POLR1D, ASMTL, BCAS1, PTGDS, PGLS, ZIC1, ZNF586, NQO2, RNASET2, KRT20, ZSCAN18, SORL1, ADPRM, GLG1, TIMM17B, GPX2, CFH, ITM2C, PLPP1, CXCL14, MCTP1,
SYNM, SPINK1, GAREM1, ZBTB16, LRP4, THYN1, MBNL2, ZNF91, DHDDS, SAMHD1, PIGF, FGFR3, CHL1, CRYL1, FCGRT, GPM6B, TSC22D3, DDAH2, CLU, RAMP1, MAP7, CDK2AP2, LGALS4, PFDN5, YBX3,
FGFR2, DOK5, DYNLRB1, PLA2G2A, VSIG4, PTPN4, SLC30A1, RNASE1, NNMT, SLC7A11, CDK19, SEL1L3, BIN1, COL21A1, TXNDC9, AKR1C2, MDK, NRN1, TXNIP
